Gene set: LJP007 A549 24H-OTSSP167-3.33
Species: Homo sapiens
Database: Enrichr library LINCS L1000 Chem Pert
Set type: genes differentially expressed after treatment with a drug or compound
Resource: https://clue.io/

Up-regulated or higher (93):
ABCA1, ADH1B, ADIPOQ, AGPAT2, ALDH6A1, ANGPTL2, APOBEC3G, AQP1, ASS1, ATF3, ATP2A3, BBLN, BLNK, C1orf54, CD44, CD48, CD9, CDC50B, CFB, CHI3L1, CHRDL1, COL1A2, COL3A1, CPE, CREB3L2,
CXCL13, CXCL9, DEPTOR, EFEMP1, EGR1, EHD2, ENPP2, ERBB4, F3, GBP1, GPC3, GPNMB, GPX3, GSN, GSTM2, GUCY1B1, HLA-DPB1, HLA-DQA1, HLA-E, HPSE, IDH2, IFITM1, IFITM3, IGFBP2, IGFBP5,
IGHM, ITM2A, KCNMA1, KNG1, LAMP2, LDOC1, LGALS3BP, LTBP1, MAN2A1, MEIS2, MN1, MXRA7, NDRG1, NIBAN1, ORM1, PERP, PFKL, PFKM, PGGHG, PLIN1, PLS3, PLVAP, PPL, PRDX2, PTGS1,
RRAGD, SCD, SCP2, SCPEP1, SERPINA1, SERPING1, SLC1A3, SLIT2, SSR4, ST6GALNAC2, STC1, TF, TGFB1, TIMP3, TMSB15A, TTC3, TXNIP, VEGFA

Down-regulated or lower (67):
ADGRG6, AKR1B10, ALDH3A1, AMD1, ARID4B, BAZ1A, BIRC2, CASP7, CSE1L, CXCL1, CXCL5, CXCL8, DCK, DDX3X, DKK1, DNAJA1, FABP7, GLRX, HMOX1, HOXB7, HSPA1A, HSPA8, ID2, IGFBP4, IVNS1ABP,
LASP1, LGR5, LTF, MARCKS, MARCKSL1, MTUS1, MYO10, NETO2, NRIP1, NUP88, OPN3, PCNA, PCTP, PIP4K2B, PLIN2, PNP, POLG2, POP4, PPP3CA, PRAME, RAE1, RBKS, RRAS2, S100A7, SACS,
SFN, SGK1, SLC16A3, SLC47A1, SLC7A11, SRGN, TBC1D4, TBL1XR1, TLE1, TOP2A, TRAPPC3, TRIM16, TSKU, TXLNA, TXNRD1, UCHL1, XPO1
